# A549 AZACITIDINE 10UM 72H

Organism: Homo sapiens
Source: Enrichr library Sciplex Drug Perturbation Signatures 2025
Set type: genes differentially expressed after treatment with a drug or compound
Resource: https://jaspar.elixir.no/

Up-regulated or higher (500):
AAGAB, ABCA1, ABCC2, ABHD17C, ACACB, ACADVL, ACBD6, ACOT7, ACOT9, ACSL3, ACTN1, ADAM17, ADGRG6, ADIPOR2, AGO2, AHCYL2, AHI1, AKAP12, AKAP9, AKR1B1, ALDH3A1, ANKFY1, ANKRD17, ANO6, ANP32A,
ANXA2, AP1S3, APP, ARFGEF1, ARHGAP1, ARHGAP12, ARHGAP21, ARHGAP26, ARHGAP5, ARIH1, ARL4C, ARMC9, ASXL2, ATL2, ATP2A2, ATP2B1, ATXN2, AUTS2, B4GALT5, BAIAP2L1, BASP1, BBX, BCAP31, BCL2L1, BDNF,
BMERB1, BTAF1, BTG1, BZW2, CANX, CASK, CCDC138, CCDC47, CCDC91, CD55, CDK5RAP2, CEMIP, CEMIP2, CEP290, CEP95, CHD1, CHD8, CHGB, CKAP4, CMSS1, CNTNAP3B, COG5, CPEB2, CRY1, CSGALNACT1,
CSNK1A1, CSNK1D, CTSL, CUL3, CUX1, CXCL5, CYB5B, CYSTM1, DDB2, DDHD1, DDX17, DENND4A, DENND5A, DENND5B, DGKD, DHX15, DNAH14, DNM3, DOCK5, DPP8, DPY19L1, DUSP4, DYNC1H1, E2F3, ECPAS,
ECT2, EFNA5, EGFR, EIF3A, ELOF1, ELP2, EML2, EPAS1, EREG, ESYT2, ETV4, EVA1C, EZR, FAM107B, FAM193A, FANCL, FAT1, FBXO21, FBXO22, FHIT, FLRT3, FLVCR1, FMNL2, FN1, FNDC3A,
FNDC3B, FOSL1, FOXJ3, FOXK1, FRMD8, FSTL4, FTH1, FTL, FYB1, GALNT14, GALNT15, GLDC, GLG1, GLI2, GLS2, GNG12, GOLGA2, GOLGB1, GPAT3, GPCPD1, GPRC5A, GPX2, GRAMD1B, GRK5, GTF2E2,
HDGFL3, HEATR1, HLCS, HPGD, HSPA5, HSPA8, HUWE1, IBTK, IER3, IGF1R, IGFBP3, IMMP2L, IMMT, INO80D, INTS7, IPO7, IQCB1, IQGAP1, IRAK1, IRAK2, IRS1, IRS2, ITGA2, ITGA3, ITGA6,
ITGB1, ITGB4, ITGB5, ITPK1, ITPR1, ITPRID2, JOSD1, JTB, KANK1, KCMF1, KCNK1, KDM6A, KIAA1549, KLHL29, KRT18, KRT81, KYNU, LAMC1, LARGE1, LDHA, LDLR, LHFPL2, LIMCH1, LIPH, LMO7,
LOC102724023, LPGAT1, LRCH3, LRMDA, LRP10, LRP1B, LRP6, LRP8, LRPPRC, LRRFIP1, LYRM4, MACF1, MAML3, MAN2A1, MAP3K2, MAP3K5, MAP3K8, MAPKAPK2, MARCHF4, MARCHF6, MARCHF7, MARK3, MAU2, MCFD2, MDM2,
MED13, MGAT5, MINDY2, MPRIP, MRPL41, MTHFD1L, MTREX, MYADM, MYO19, MYO1E, MYOF, N4BP2L2, NAMPT, NCKAP1, NCOA3, NDUFS4, NECTIN2, NEDD9, NEK9, NEMF, NEO1, NFAT5, NFE2L1, NFE2L2, NFIB,
NHS, NHSL1, NINL, NIPBL, NMT1, NNMT, NOSTRIN, NOTCH3, NPAS2, NPC1, NQO1, NR4A1, NR4A2, NR4A3, NRG1, NRIP1, NRP1, NRP2, NSD3, NTN4, NUDT3, NUP107, OSMR, PABPC1, PAFAH1B1,
PAPPA, PAQR5, PARP4, PBX1, PCBD2, PCLO, PCM1, PDE10A, PDE4B, PDK4, PEAK1, PER2, PEX14, PFKP, PIK3CA, PIR, PITPNA, PITPNC1, PKM, PLPP3, PMEPA1, PNPT1, PON2, PPARG, PPM1D,
PPP1R9A, PPP3CA, PPP4R3A, PPRC1, PRAG1, PRG2, PRKCA, PRKDC, PRXL2A, PSD3, PSEN1, PSMD1, PTBP3, PTEN, PTGS2, PTP4A2, PTPN12, PTPN14, PTPN4, PTPRM, PUM2, PYGB, RAB27B, RAB7A, RABAC1,
RACK1, RAD23A, RAD51B, RAI14, RARRES1, RASA2, RASEF, RBBP6, RELB, RERE, REV3L, RHOQ, RICTOR, RIMKLB, RNASEK, RNF145, RPL13A, RPL14, RPL18, RPL19, RPL27A, RPL37A, RPLP0, RPLP1, RPLP2,
RPS12, RPS13, RPS19, RPS21, RPS23, RPS27A, RPS5, RPS6, RPS7, RPS8, RPS9, RRBP1, RRP12, RTN4, RYBP, S100A6, SAMD12, SAMD4B, SBNO1, SCARA5, SCD, SENP6, SEPTIN10, SEPTIN9, SERINC5,
SERPINA2, SERPINE2, SETX, SFMBT2, SGCD, SH3BP5, SH3KBP1, SHANK2, SIDT1, SLC12A2, SLC23A1, SLC25A13, SLC25A21, SLC25A26, SLC2A13, SLC35B4, SLC35F3, SLC38A1, SLC38A2, SLC39A10, SLC39A6, SLC44A1, SLC4A7, SLTM, SMAD2,
SMAD3, SMCHD1, SMOX, SOCS5, SOCS6, SOX4, SPAG9, SPTBN1, SQSTM1, SRRM2, SRSF11, SSH1, ST3GAL5, STC1, STIM2, SUGCT, SUPT16H, SUPT5H, SYT1, TACC2, TAF2, TAMM41, TANC1, TANC2, TANK,
TBC1D8, TBCEL, TBK1, TBX3, TEAD1, TES, TESC, TFPI2, TGFBR2, TGIF1, TGM2, THOC2, THRAP3, THSD4, TIGAR, TIPARP, TLE4, TM4SF1, TM4SF4, TMEM117, TMEM120B, TMEM164, TMEM181, TMEM230, TMEM245,
TMEM41B, TNFAIP8, TNFRSF10B, TNFSF15, TNKS2, TNPO1, TNPO3, TNS4, TOB1, TOP1, TPR, TRAF3, TRAPPC10, TRIML2, TRIP12, TRNP1, TRRAP, TSPAN14, TTC17, TXNRD1, TYW1B, UBASH3B, UBE2D3, UBR3, ULK2,
ULK4, URB1, USO1, USP32, USP54, USP9X, VASP, VEZT, VPS13B, VSIG2, WASL, WDR35, WDR59, WDR81, XPC, XPO6, XRCC5, YAF2, YAP1, ZBTB38, ZFAND6, ZFHX3, ZMAT4, ZMYND8, ZYG11A

Down-regulated or lower (499):
AATF, ABCC1, ABCC3, ABHD12, ABHD3, ABLIM1, ABTB3, ACBD3, ACLY, ACTG1, ADAMTS10, ADCY9, ADGRE5, ADGRV1, AFF1, AGAP1, AGR2, AHNAK, AK1, AKR1B10, AKR1C1, AKR1C2, AKR1C3, ALCAM, ALDH1A1,
ALDH3B1, ALMS1, ALPK2, ANAPC16, ANAPC5, ANK3, ANKH, ANKMY1, ANKRD27, ANXA1, ANXA13, ANXA4, AOPEP, AP2A2, AP2B1, APTX, ARHGAP11B, ARHGAP18, ARHGAP24, ARHGAP35, ARHGEF12, ARHGEF28, ARID1A, ARL15, ARRB1,
ASAP1, ASH1L, ASPM, ATAD2B, ATG7, ATOSA, ATP6V0A1, ATP8B1, ATRN, ATRX, AVL9, BABAM2, BAZ1A, BAZ1B, BAZ2B, BCAS1, BCAS3, BCL11B, BICC1, BICRAL, BLVRB, BMPR1B, BSG, C5, CA12,
CACNA1D, CADM2, CALR, CALU, CAMK1D, CAMK2D, CAPNS1, CAPZB, CARMIL1, CBX5, CCDC57, CCM2, CCNI, CD109, CD151, CDC25C, CDC27, CDC42EP4, CDK19, CDK6, CEACAM6, CELF1, CENATAC, CENPF, CERS6,
CHD3, CHD9, CHORDC1, CLASP1, CLASRP, CLINT1, CLIP1, CLIP2, CLMN, CLSTN1, CLTC, CLU, CMIP, CNKSR3, CNTN1, CNTNAP3, COBL, COL18A1, COL4A3, COL4A4, COL5A2, COX8A, CP, CPLX2, CREB1,
CREBBP, CSNK2A2, CSTPP1, CTDSPL, CYP24A1, DAPK1, DBF4B, DCAF6, DCAF7, DCBLD1, DCBLD2, DCDC1, DENND1A, DHDDS, DHX8, DIAPH2, DIAPH3, DNAAF9, DNAJC1, DNAJC5, DNM1, DNM2, DOP1B, DPYSL2, EDARADD,
EDN1, EHBP1, EHMT1, EIF4G3, ELF2, ELF3, ELMO1, ENO1, ENOSF1, EPB41, EPB41L1, EPB41L4A, EPHX1, ERBB3, ERBIN, EVI5, EXOC4, EXOC6B, EXT1, FAF2, FAM13A, FAM222B, FARS2, FBXL20, FBXO17,
FBXW8, FCHSD2, FGB, FGD4, FGD6, FIGN, FLNA, FLNB, FNBP1, FNBP1L, FOCAD, FOXP1, FRAS1, FZR1, GALK2, GALNT10, GAPDH, GATAD2B, GBE1, GCLC, GFPT1, GIPC1, GLIS3, GNA12, GNE,
GNPDA1, GOLM2, GOLPH3L, GPC6, GPR39, GRB2, GTF2I, GTF2IRD1, HADHA, HDAC8, HDLBP, HECW1, HERC4, HGD, HIF1A, HIP1, HM13, HNF1A, HOMER2, HP1BP3, HSP90B1, IGF2BP3, INF2, JMJD1C, JPT1,
KANSL1, KATNBL1, KDELR1, KDM5B, KHDC4, KIAA0232, KIAA1671, KIF13B, KIF18B, KRT8, KTN1, LARP1, LASP1, LDLRAD4, LGALS3BP, LITAF, LLGL2, LMAN1, LMNA, LMNB2, LOC112694756, LPP, LRBA, LRRFIP2, MAP1B,
MAP3K9, MAP4, MAP4K3, MAP7, MARCKS, MAVS, MBD5, MCU, MED13L, MEGF9, MEIS3, MGST1, MICAL3, MICU1, MINK1, MITF, MKI67, MLLT10, MLLT3, MLXIP, MRPL13, MRTFA, MSI2, MTCH2, MTCL2,
MTDH, MTHFD1, MTUS1, MUSK, MYH10, MYLK, MYO18A, MYO5C, NBEA, NBEAL1, NCOA2, NEDD4, NEDD4L, NFIA, NIPSNAP1, NONO, NPEPPS, NPTN, NR5A2, NR6A1, NRDC, NSMCE2, NTRK3, NUCB1, NUMB,
NUSAP1, OPHN1, OS9, P4HB, PACS1, PACSIN2, PALLD, PARD3, PATJ, PCCA, PCDH9, PCED1B, PDCD6IP, PDE3A, PDE4D, PDE7A, PDIA3, PDIA4, PDZD8, PFKFB3, PFN1, PHB2, PHC3, PHF21A, PHGDH,
PHIP, PHKB, PIBF1, PIGL, PIK3C2B, PIK3CB, PLCB1, PLCE1, PLCH1, PLD5, POTEF, POU2F1, PPCDC, PPIB, PPP1R13B, PPP2R2A, PPP2R5C, PPP2R5E, PPP6R2, PRELID2, PRKCSH, PRKD2, PRPF6, PRPF8, PRR11,
PTGES2, PTGR1, PTMS, PTPRF, PUM1, QSER1, R3HDM1, RAB2A, RABGAP1L, RAD9A, RAPGEF2, RARB, RASAL2, RBBP4, RBFOX3, RBM47, RBM6, RBMS2, RDX, REPS1, RFX3, RGS3, RHPN2, RILPL1, RIN2,
RLF, RNASE3, RNF19A, RNF216, RNF217, RNF43, RPL35, RPS6KA3, RREB1, RSF1, RSRC1, RTN3, S100A10, S100A4, SANBR, SBF2, SCARB1, SEPTIN6, SEPTIN7, SERPINE1, SETD2, SETD5, SFXN5, SH3PXD2B, SH3RF2,
SLC22A3, SLC25A2, SLC38A9, SLC3A2, SLC41A2, SLC7A11, SLC7A5, SLC7A6, SMG6, SMIM14, SMIM44, SMURF1, SND1, SPAG1, SPATS2, SPATS2L, SPECC1, SPIDR, SRGAP1, SSH2, STK38, STRN3, STX5, SUCLG2, SWAP70,
SYNE2, SYT17, TAGLN2, TAPBP, TFPI, TGFBI, THSD7A, TKT, TLK2, TM4SF20, TMCC1, TMEM123, TMOD3, TMSB10, TMSB4X, TNRC18, TNRC6B, TNS3, TOM1L2, TOP2A, TOP6BL, TOPBP1, TP53, TP63, TPCN1,
TPD52L1, TPI1, TPM1, TPM2, TPM4, TRA2A, TRAK1, TRAM1, TRERF1, TRIM27, TRIM56, TRIO, TTC19, TTC28, TTC39B, TUBA1B, TUBB, TXNDC12, UBL4A, UBR5, UGDH, UNC13B, URI1, USP34, VCAN,
VGLL4, VIM, VPS53, VPS72, VSIG10, WAPL, WDFY1, WDR44, WIPF1, WWOX, WWP1, WWTR1, XPR1, YWHAB, YWHAE, YWHAQ, ZBTB20, ZBTB7A, ZCCHC7, ZKSCAN1, ZNF207, ZNF280D, ZNF609, ZNF652
